Set: Nimesulide-61.7 uM in DMSO-Rat-Primary rat hepatocytes-1d
Species: Rattus norvegicus
Database: Enrichr library DrugMatrix
Set type: genes differentially expressed in rat or human cells and tissues after a compound
Resource: https://ntp.niehs.nih.gov/drugmatrix/

Up-regulated or higher (262):
A2m Aatf Abcb11 Abhd2 Acp5 Acta2 Acy1 Adh1c Adm Akr1b15 Aldoc Alkbh3 Anpep Aopep Ap1ar Arfgap3 Arfrp1 Arih1 Arl8b Asns Atf3 Atp2b1 Atp6ap2 Atp6v0b Atp6v1c1
Atp6v1f Bag2 Banf1 Bri3 Btg2 Bzw1 C1qa C1qb C1qbp C1qc C2 Cad Canx Casp4 Casp7 Ccdc86 Ccl6 Ccn2 Ccng1 Ccnl1 Cd14 Cd53 Cd63 Cd74 Cdc42
Cdkn1a Cdr2 Cdv3l1 Chac1 Chmp5 Ciao2b Cisd3 Cks2 Cnih4 Cnn3 Cnot7 Col4a1 Commd8 Cops4 Coxfa4l3 Cstb Ctsl Ctss Cyp26b1 Dclre1a Ddi2 Ddx50 Dennd5a Dnajb9 Dnase2b
Dohh Dot1l Dsp Dynll2 Eef1b2 Egln1 Eif2s1 Eif2s2 Eif4ebp1 Eif5 Emc3 Ero1a Esam Etf1 Fbl Fcgr3a Fcna Fermt2 Fhl2 Fkbp11 Fkbp1a Flna Fmnl3 Fosl1 Fxyd2
Gadd45a Gars1 Gdi2 Glmp Glod5 Golga4 Gpnmb Grn Gspt1 Gtpbp2 Hadhb Hbs1l Hip1r Hmga2 Hmox1 Hprt1 Hspa5 Hspb8 Iars1 Ifrd1 Il1rap Jtb Kank1 Kcna2 Kdelr2
Klf4 Lamtor1 Lars1 Lcn2 Ldhal1 Lgals3 Lilrb4 Lmcd1 LOC100912041 LOC103690178 LOC498277 Loxl2 Lsm14a Ltv1 Maml3 Manf Map2k1 Mapk6 Mgat4b Mgmt Mrpl9 Mrps18b Msmo1 Mthfd1l Mthfd2
Naxd Ndrg1 Nid2 Nifk Ninj1 Nme2 Nop58 Npc2 Npm1 Nsa2 Nufip1 Nup153 Nupr1 Ola1 Osbp Oser1 Ostf1 P4ha2 Papola Pdk1 Pdrg1 Pelo Pgam1 Pgk1 Plekhb2
Plin3 Plpp5 Pmp22 Pmpca Pmvk Pole4 Popdc2 Ppp1r15a Prpf39 Prps1 Psat1 Psph Pum3 Rab11a Rab11fip5 Rab6a Rbm3 RGD1563521 RGD1565157 Rheb Rnf2 Rnf217 Rnh1 Rnps1 Rpl10a
Rpp14 Rps11 Rps15 Rps3a Rps6 Rps8 RT1-Da Runx1 S100b Sars1 Shmt2 Slc16a3 Slc17a5 Slc22a1 Slc2a1 Slc35f5 Slc38a2 Slc3a2 Smad5 Smim14 Smox Sms Snx5 Sod2 Sparc
Srsf11 Ssx2ip Stbd1 Stk10 Tbce Tecpr1 Tes Tgm2 Timcc Tmem38b Tmod3 Tnfrsf12a Tpm4 Uap1l1 Ube2b Ube2j1 Ugdh Ugp2 Vegfa Vim Vldlr Wars1 Wbp2 Wdfy1 Wdr12
Wdr54 Wfdc2 Wtap Xpo1 Yae1 Yars1 Ybx3 Zfc3h1 Zfp330 Zfp36l2 Zranb2 Zwint

Down-regulated or lower (338):
Sft2d2, Tagln2, Pkdcc, Cyp2c22, Pon1, Mif, Serpina3n, Pigr, Ugt2b15, S100a16, Plpp2, Ppdpf, Vkorc1, Slc38a3, Mgst1, Pts, Cfi, Psmc2, Nfe2l2, Serpinb9, Adtrp, Aldh3a2, Cyp2e1, Trak2, Ndufa3,
Psmd2, Zfhx4, Cdc50a, Tmem223, Ctsc, Tubb5, Hsd17b6, Shfl, Atp5f1d, Serpina10, Rida, Dab2ip, Atp5mc3, G3bp2, Vps9d1, LOC100910973, Cd1d1, Nipsnap1, Rbbp7, Prelid1, Psme1, Maob, Anp32a, Fabp1, Stx4,
Ppp1ca, Psmb3, Tgoln2, Babam2, Stmn1, Gsta2, Mpp1, Osbpl9, Atp5mc1, Atp5f1c, Arf4, Spp2, Tagln, Tardbp, Usp14, Alb, Cd276, Slc40a1, Arhgap8, Mpc1, Apoa2, HSD3B, Zfp36l1, Ube2z, Pnp,
Mfge8, Gypc, Atp5f1a, Net1, Rexo2, Dram2, Tubb4b, Cr1l, Mgat1, Pbld1, Ilk, F10, Ctdsp1, Akr1a1, Fmo5, Ptpn21, Slc39a4, Trap1, Txn1, Stap2, Cdo1, Tfrc, Eef1g, Alad, Calm3,
Gclc, Gnb1, Auh, Mtch2, Eci3, Lamtor2, Mrpl16, Itm2c, Mpnd, Nsdhl, Vps25, Cnp, Uqcrh, Cxcl16, Lurap1l, Gstt3, Stmp1, Tm4sf4, Mtarc2, Tst, Akt1, LOC120101643, Hnrnpm, Stradb, Cxcl11,
Plbd2, Ndufaf8, Myadm, Psmd3, Dusp3, Kdelr1, Cideb, Cpn1, Btf3, Cyp2c6, Cfl1, Nit1, UGT1A6, Gstm1, Gsta3, Dpp4, Acaa2, Vtn, Ldha, Prdx2, Manba, Mrfap1, Tmem134, Rmnd5a, C1h11orf58, Khk,
Cpne3, Cavin3, Dus1l, Ctnnal1, Pah, Ptgr1, Tmem128, Atp5pb, Mdh2, Rack1, Cp, Msrb1, Bsg, Slc22a18, Cpb2, Fam120a, Nlgn2, Rnase4, Anapc5, Glul, Creg1, Nherf1, C10h5orf15, Rnf130, Lhpp,
Psmb10, Agrn, Clu, Psme4, Psmb9, Gc, Rnf5, Tmem98, Prdx1, RGD1564906, Tsen34, Esd, Ndufb8, Psma4, Cdh17, LOC100125365, Slc2a2, Sqor, Selenop, Prkd3, Eef2, Vmp1, Enpp3, Rpl32, Gstp1,
Apoa5, Urod, Cxcl1, Park7, Mal2, Sox4, Tmem50a, Rarres2, Urah, Rbp1, Ubl3, Tram1, Arl6ip5, Usp3, Ddx6, Higd2a, Ebpl, Nedd8, Bcap31, Rpl12, Fbxo9, Cops6, Calm2, Pgrmc1, Fbxw5,
Mrps12, Selenof, Prdx4, Hspa8, Tmem14c, LOC120102456, Stard10, C4bpa, Btbd2, Psme2, Srd5a1, Notch2, Exosc4, Nme3, Tmed9, Gusb, Cdipt, Selenow, Emc10, Col18a1, Ei24, Ephx1, Osgin1, Tars1, RGD1561181,
F5, Fat1, Cryab, Nipsnap3a, Gamt, Ppp2cb, Apoc1, Itih3, Pecr, Sult1a1, Armc10, Cycs, Orm1, Pyroxd2, Irf1, Alg5, Churc1, Rpl29, Hmgn1, Txndc15, Hspe1, C3, Pdia3, Copz1, Ca3,
Sod1, Palm2akap2, Decr1, Rpl39, Fth1, Smpd1, Fabp7, Nedd4, Hsbp1, Psma6, Ak3, Cyp4f6, Ang, Cyb5a, Naxe, Ndufs2, Sptbn1, Snw1, Rnls, Tpt1, Hmgn3, Apcs, Apoa1, Acadm, Atp5po,
Ndufa5, Rab17, Hp, Gabarap, Carhsp1, Baat, LOC685548, Selenbp1, Hexa, Cyp1a2, Alcam, Azgp1, Sar1b, Akr1c14, Sh3bgr, Rps19, Proc, Lsr, Akr7a3, Sdhb, Ndufb7, Tmem205, Phlda3, Gldc, Atp5mf,
Vamp5, Adi1, Pon2, Hnrnpk, Tmed2, Rab5if, Tmem176a, Mrpl18, Mxd4, Hadh, Sephs2, Dhrs1
